Alternative Epigenome Cml Remission GSE144119 2
Homo sapiens, Enrichr library RNAseq Automatic GEO Signatures Human

Study: GSE144119
Set type: genes differentially expressed between conditions of a GEO RNA-seq study

Up-regulated or higher (250):
A1CF, A3GALT2, ABCC9, AC000095.9, AC005517.3, AC006978.6, AC007256.5, AC073052.1, AC090804.1, AC092641.2, ACTG1P14, ADM, AHR, APOM, ARHGAP29, ARK2N, ARL8A, ATF4, ATXN1L, B3GNT5, BAIAP2L1, BCL2A1, BDKRB1, BLOC1S6, BZW1P2,
C17orf107, C1R, C8orf58, C9orf72, CA14, CALM2P2, CBX4, CCDC71L, CCDC85C, CCDC9, CCIN, CCNL1, CD69, CD83, CDADC1, CDC42EP3, CDKN2D, CENATAC, CFAP221, CFAP54, CFAP69, CHKA, CHMP4BP1, CHPT1, CLDN11,
CNN2P1, CNTF, CNTLN, COMMD9, CRABP2, CSRNP1, CTD-2301A4.3, CTRL, CXCL8, CXCR4, CXorf65, CYTIP, DCAF11, DDIT3, DDIT4, DDX18P1, DDX39A, DHX9P1, DNAJC19P5, DNTTIP2, DYNAP, EGR3, EIF1, EIF5, EMD,
ERVK3-1, ETF1, FAM209A, FAM209B, FAM238A, FAM241A, FARP1, FASTKD5, FBRS, FCAR, FER1L5, FOSL1, FSIP2, FTO, FUT4, G0S2, GADD45B, GCNT7, GDF15, GDPD2, GLA, GNL1, GPR3, GRAMD4P3, GREB1L,
GRIN2C, GSTO2, GTPBP1, GTSF1, GZF1, HAMP, HAPSTR1, HIF1A, HMGB1P20, HNRNPL, ICAM1, IFITM10, IL27, INO80C, ITPRIP, IVNS1ABP, JMJD6, JOSD1, KCNK7, KIRREL3, KLF10, KLF11, KPNA5, LSMEM2, LYPD4,
MAFB, MAFF, MAFG, MAP1LC3B, MARK2P8, MCOLN3, MGP, MORC4, MT-ND2, MTMR7, NECAP1, NEDD4, NFIL3, NFKBIA, NFKBID, NFKBIZ, NINJ1, NLRP9, NPM1P29, NR1I3, NR4A2, NSRP1, NT5DC3, OSER1, PABPC1P3,
PELI1, PER1, PFKFB3, PGAP2, PHACTR1, PHF1, PHKA1P1, PIGHP1, PIP4P1, PLAUR, PLK3, PMAIP1, POU5F1P3, PPIF, PPP1R1A, PRDX3P1, PRMT1P1, PRR7, PTP4A1, PTX3, RASGEF1B, RAVER2, REC8, RELA, RELT,
RGS17P1, RIC8A, RIOK3, RIPOR3, RNF139, RP1-102E24.6, RP1-34L19.1, RP11-139K1.2, RP11-168J18.6, RP11-216N14.7, RP11-307A17.2, RP11-386I23.1, RP11-3K24.1, RP11-465B22.3, RP11-468E2.4, RP11-484L7.2, RP11-574K11.31, RP11-668G10.2, RP11-692N5.2, RP11-756A22.7, RP3-347M6.1, RPL29P14, RPL32P1, RPS9, SAT1,
SCN1B, SEMA3B, SF1, SFN, SGPP2, SHISA9, SLC10A2, SLC15A3, SLC18A2, SLC25A28, SLC2A3, SLC3A2, SLC66A1, SLED1, SOCS3, SPAG4, SRA1, SRSF2, SSTR2, STK17B, TBC1D7, TGM4, TMEM119, TMEM170B, TNF,
TNFAIP3, TOB1, TOM1, TOMM40L, TOR1AIP2, TPH2, TPM3, TRIB1, TSPAN3, TSPYL3, TTC39A, TTYH1, UBALD2, UBE2FP1, USP3, USP6NL, UVRAG, WDPCP, WDR74, YAP1P1, YPEL5, ZC3H12A, ZCWPW1, ZNF394, ZNF414

Down-regulated or lower (250):
AASDHPPT, ABHD6, ACTR8, ADAMTS1, ADORA3, ADRB2, AP3M1, ASF1A, ASTE1, ATP5IF1, B3GALT2, BBS10, BBS12, BCDIN3D, BICD2, BRD8, C1orf74, C21orf91, C2orf42, C3orf52, CALHM2, CBR4, CCDC117, CCR2, CCR5,
CCR8, CD180, CD200R1, CENPBD1P, CETN3, CGGBP1, CIBAR1, CLK2, CMTR2, CPOX, CPT2, CRTAM, CTAGE7P, CTD-2561J22.2, CTR9, CYB561D1, DCAF17, DCAF7, DHFR2, DNAJC16, DSTNP1, ENPP5, EOMES, ERI2, FAM43A,
FAM50B, FAM78A, FANCF, FASLG, FBXO45, FBXO48, FPGT, FSAF1, FXR2, GCLM, GDF11, GEMIN5, GEMIN6, GFI1, GID4, GIMAP6, GIMAP7, GNAL, GPATCH11, GPR171, HCCS, HEMK2, HLTF, HOMEZ, HSPH1,
HYLS1, ID3, IFT70B, IGIP, IL17RB, INTS5, ITPRIPL1, JRKL, KBTBD6, KBTBD7, KCNE3, KLHL21, KLHL9, KLRK1, LARP4, LAX1, LBH, LFNG, LPAR5, LRIF1, MANEA, MANF, MED7, MESD, METTL13,
METTL18, MFAP1, MFAP3, MGAT2, MINPP1, MLEC, MOCS3, MRFAP1L1, MRM1, MRPL35, MRPL50, MRPS14, MSANTD4, MSL3B, MTNAP1, NCOA5, NFYB, NKAPP1, NME6, NUP43, OLFM2, OLIG2, PABIR1, PAQR8, PARS2,
PCDH1, PCYOX1, PDCD7, PEX13, PGBD2, PHAX, PIGM, PIGV, PLEKHA8, PNPO, POP1, PPP1R8, PRAG1, PRDM1, PREPL, PRMT6, PTRH2, PURA, PUS3, PXMP4, PYGO2, RBBP9, RBM12B, RBM6, RIMBP3,
RIMOC1, RP11-111K18.1, RPE, RPL7AP64, RPL7L1, RPP38, SCOC, SEC23IP, SEMA4G, SIGLEC7, SIKE1, SKP2, SLC7A6OS, SMG8, SNAPC3, SOWAHD, SPECC1L, SPRING1, SRPRB, STIP1, STT3A, SUCLA2, TEFM, THNSL1, TIA1,
TIGD2, TIGD3, TMEM177, TMEM184C, TMEM186, TMT1A, TNFAIP1, TP53RK, TRAV1-2, TRGV1, TRGV7, TRIM32, TRIM68, TRMT13, TSLIG3B, TTC22, TTC5, TTC9C, TXLNA, UBTD2, UNC119B, UTP14C, UTP3, WDCP, WDR5B,
YAE1, ZBED8, ZBED8L, ZBTB6, ZBTB9, ZC3H10, ZFP3, ZKSCAN4, ZNF132, ZNF17, ZNF174, ZNF2, ZNF217, ZNF22, ZNF225, ZNF226, ZNF232, ZNF234, ZNF260, ZNF28, ZNF322, ZNF419, ZNF436, ZNF468, ZNF501,
ZNF526, ZNF543, ZNF547, ZNF561, ZNF582, ZNF583, ZNF585A, ZNF594, ZNF606, ZNF616, ZNF664, ZNF691, ZNF696, ZNF701, ZNF737, ZNF785, ZNF786, ZNF816, ZNF830, ZNF836, ZNF845, ZNF852, ZSCAN22, ZSCAN26, ZSWIM3
